# rilmenidine

Organism: Homo sapiens
Source: DSigDB
Evidence: expression signature from Connectivity Map microarrays

Down in HL60 cells (9):
ABO, CC2D1A, DMP1, POLH, RPL27A, RPL37A, RPL38, SIX3, TNP2

Down in MCF7 cells (1):
APP

Up in MCF7 cells (3):
HIRA, RAD23B, RCC1
